CPC007 PC3 6H-BRD-K53566850-10.0
Homo sapiens, Enrichr library LINCS L1000 Chem Pert

Set type: genes differentially expressed after treatment with a drug or compound
Resource: https://clue.io/

Up-regulated or higher (9):
- ALDH18A1 (aldehyde dehydrogenase 18 family member A1)
- AOX1 (aldehyde oxidase 1)
- ATP2B1 (ATPase plasma membrane Ca2+ transporting 1)
- BHMT2 (betaine--homocysteine S-methyltransferase 2)
- CCHCR1 (coiled-coil alpha-helical rod protein 1)
- CRBN (cereblon)
- IPO7 (importin 7)
- KBTBD11 (kelch repeat and BTB domain containing 11)
- TM2D3 (TM2 domain containing 3)

Down-regulated or lower (39):
- C2orf68 (chromosome 2 open reading frame 68)
- CDYL (chromodomain Y like)
- ZXDB (zinc finger X-linked duplicated B)
- SUGCT (succinyl-CoA:glutarate-CoA transferase)
- AGBL2 (AGBL carboxypeptidase 2)
- ZWINT (ZW10 interacting kinetochore protein)
- TIMELESS (timeless circadian regulator)
- TM9SF3 (transmembrane 9 superfamily member 3)
- AFG3L2 (AFG3 like matrix AAA peptidase subunit 2)
- HNRNPH2 (heterogeneous nuclear ribonucleoprotein H2)
- ASIC2 (acid sensing ion channel subunit 2)
- CREM (cAMP responsive element modulator)
- EHD3 (EH domain containing 3)
- ZNF862 (zinc finger protein 862)
- C2orf72 (chromosome 2 open reading frame 72)
- MIF (macrophage migration inhibitory factor)
- BRCA1 (BRCA1 DNA repair associated)
- ACO2 (aconitase 2)
- HAB1
- MEF2C (myocyte enhancer factor 2C)
- GPAA1 (glycosylphosphatidylinositol anchor attachment 1)
- ETS2 (ETS proto-oncogene 2, transcription factor)
- KIF18B (kinesin family member 18B)
- APOL5 (apolipoprotein L5)
- AASS (aminoadipate-semialdehyde synthase)
- CLOCK (clock circadian regulator)
- LIPA (lipase A, lysosomal acid type)
- SGF29 (SAGA complex associated factor 29)
- DYRK1B (dual specificity tyrosine phosphorylation regulated kinase 1B)
- KRT5 (keratin 5)
- RUVBL1 (RuvB like AAA ATPase 1)
- BBS4 (Bardet-Biedl syndrome 4)
- CLDN7 (claudin 7)
- ALMS1 (ALMS1 centrosome and basal body associated protein)
- CACTIN (cactin, spliceosome C complex subunit)
- CENPS (centromere protein S)
- EFR3B (EFR3 homolog B)
- WASHC3 (WASH complex subunit 3)
- UBE3B (ubiquitin protein ligase E3B)
